Organism: Homo sapiens
Source: BioGRID ORCS
Library: TKO (Toronto Knockout) v1 (CRISPRn, knockout, Cas9)
Format: Pool, positive and negative selection
Genes scored: 17237
Analysis: MaGeCK
Hit criterion: Score.2 (FDR) < 0.25 OR Score.4 (FDR) < 0.25
Study: Sharon D (2019), PMID 31666400

Hits (6):
- DAP3 (death associated protein 3): MAGeCK neg score 6.37e-08
- GANAB (glucosidase II alpha subunit): MAGeCK neg score 8.71e-07
- GTPBP10 (GTP binding protein 10): MAGeCK neg score 1.56e-06
- MRPL54 (mitochondrial ribosomal protein L54): MAGeCK neg score 6.1e-06
- MRPL17 (mitochondrial ribosomal protein L17): MAGeCK neg score 1.11e-05
- BAX (BCL2 associated X, apoptosis regulator): MAGeCK neg score 1

Screen: Increased/decreased drug resistance in MOLM-13, Venetoclax 400.0 nM
The authors developed a venetoclax resistance cell line (MOLM13-R1) and then transduced with TKOv1 to look for genes whose loss resulted in re-sensitization (genes with a negative score FDR<0.25) or increased resistance (genes with a positive score FDR<0.25)
Cells: MOLM-13 (Acute Myeloid Leukemia Cell Line)
Setup: Drug Exposure, 8 Days, Venetoclax 400.0 nM
Phenotype: response to chemicals
